AD-54-IH37_0.1uM
Homo sapiens, Harmonizome dataset NIBR DRUG-seq U2OS MoA Box Gene Expression Profiles

Dose=0.1uM, Entacapone, COMT Inhibitors targeting COMT (Novartis, 5281081)

Link: https://pubchem.ncbi.nlm.nih.gov/compound/5281081
Set type: drug perturbation
Association: gene-drug perturbation associations by differential expression of gene following drug perturbation
Measurement: gene expression by RNA-seq

Increased expression (5):
- ZNF384 (zinc finger protein 384)
- MYL6 (myosin light chain 6)
- RPLP2 (ribosomal protein lateral stalk subunit P2)
- SRMS (src-related kinase lacking C-terminal regulatory tyrosine and N-terminal myristylation sites)
- RPS19 (ribosomal protein S19)

Decreased expression (1):
MAGED1
